# ENTPD1

Organism: Homo sapiens
Source: Enrichr library LINCS L1000 CRISPR KO Consensus Sigs
Set type: genes differentially expressed after knockdown, knockout, mutation or overexpression of the named gene
Resource: https://maayanlab.cloud/sigcom-lincs/#/Download

Up-regulated or higher (243):
AADAC, ACKR1, ACKR3, ACSL4, ADAMTS1, ADI1, ADIRF, ADO, AKAP8L, AKR7A2, ALDH2, ALDOB, AMIGO2, ANGPTL2, ANXA4, APOB, APOD, ARG2, ARHGAP12, ARHGAP29, ARNT2, ASNS, ASPH, ASPN, ATP2B1,
ATP2B2, BAD, BAG2, BASP1, BICC1, BIK, BLNK, BTG2, C1S, CADM1, CAP2, CCL13, CCL19, CCL2, CCL8, CCNG2, CD209, CD40, CD46, CDC34, CFB, CFD, CFH, CHAC1, CHIC2,
CHN1, CHRDL1, CILP, CITED2, CLDN1, CLEC2B, CLEC3B, CLGN, CLU, CNN3, COL15A1, COL6A2, COLEC12, CPE, CRIP2, CRISP3, CRTAC1, CST6, CXCL10, CXCL11, CXCL9, CYB5A, DAAM2, DCN, DEFB1,
DEGS1, DEPP1, DES, DNAJA3, DPP4, DPT, DSE, EDRF1, EEF1A2, EEF1E1, EFNA1, EMP3, EVI2A, EXOSC4, F13A1, FABP4, FABP6, FBLN1, FBLN2, FGFR2, FKBP4, FOXF2, FST, G0S2, GCNT3,
GJA1, GNA11, GNG12, GPC3, GPNMB, GPX3, GRB7, GREM1, GSTM3, GULP1, HHEX, HIC2, HMGCS1, HSPA4, HSPB8, IL1R1, INPP5A, INSIG2, IPO13, ITIH5, JAG1, KCTD5, KIAA0040, L1CAM, LEPROTL1,
LIMA1, LMO4, LOXL1, LTBP3, LUM, LYZ, MAPK6, MEOX1, METRN, MFAP4, MFAP5, MMP1, MMP3, MN1, MOCOS, MORC4, MOSPD1, MRPS12, MT1M, MTX2, MYRF, NINJ2, NIT1, NUPR1, NVL,
NXN, ODC1, OSR2, PAPOLA, PBK, PDCD4, PDE10A, PDE1A, PDGFRL, PDLIM4, PFKM, PISD, PLA2G2A, PLA2G4A, PLAAT3, PLEKHF2, PLXNB2, PMP22, PNOC, PPL, PPP1R1A, PPP1R3C, PPP3CA, PRKCI, PRR4,
PSCA, PTGER3, RAB38, RABGGTB, RAD51AP1, RAI2, RAMP1, RARRES2, RCHY1, REG1A, RGCC, RGS13, RPS4Y1, S100A14, S100A4, SAR1B, SC5D, SDC4, SERPINF1, SERPINI1, SGMS1, SHC1, SHROOM2, SLC30A1, SLC38A1,
SLC38A2, SLC39A14, SLC6A8, SLC7A8, SNAP23, SOCS1, SOD2, SOWAHC, SOX9, SPARCL1, SPINK1, SPON2, SQLE, SST, ST18, STC1, STK39, SULT1C2, TBC1D9, TCF4, TFRC, TM4SF4, TM7SF2, TMED5, TMEM14B,
TMPRSS3, TMSB15A, TNXB, TOB1, TOX3, TPPP3, TPSAB1, TPSB2, TSPAN8, TSPAN9, TUFT1, UAP1, VAMP8, VCAM1, WTAP, ZBTB18, ZEB1, ZNF395

Down-regulated or lower (244):
TMEM176B S100B FXYD5 CTSB NAV2 DOCK10 LTA4H OPHN1 GLDC NEBL PRKCH FAR2 PNMA2 BSPRY ZBTB38 ID4 FABP7 PLEKHJ1 SUPT3H CLDN8 PELI2 MARCKSL1 CTR9 FAM171A1 CHP1
SLC39A8 MSX1 SIRPG PDE8B HMG20B RFC2 DPYD LRP4 TOX DLST ARPC1B EDN1 KDM3A CXCR4 GNAS LGALS9 RRAGA HDAC6 PXDN YWHAZ RGS4 PDIA3 MMP12 IL27RA POU4F1
PER2 NRN1 SMAGP CRABP1 SLC5A6 TARBP1 TCF7 GATAD2A NEDD9 IFITM2 SORBS2 XYLT1 LTBP2 GOT2 EFNB2 MAGEA12 F12 CDH2 RAB15 IGLL1 MME PARM1 RNF167 NFAT5 LAPTM5
TYMS PGAP2 PPBP CAPN3 OSTF1 ELF5 BBOX1 ADD3 LGALS3BP RCAN1 ZNF721 TRAT1 PRKCQ GNA14 SATB2 RNF125 CXCL12 LMNB1 IFITM1 PTX3 PTPRN2 GABRP ATP8A1 TNFAIP3 RGS1
PRAME CDC20 GINS2 ZC3H4 DNAJC7 SELL ANK3 ASCL1 DUSP8 FBXO11 LEFTY1 GPSM3 FGF1 FCN1 ARHGDIB ZMAT3 SCD5 ANXA6 POSTN TP53I3 CASP2 PCDH9 CD81 NES ZYX
CYB561 PLCG1 ITK MKNK2 NOX1 CAST EDNRB ADA2 IRX5 ADORA2B SERPINA1 CXCL3 CEMIP GALNT12 AHCY TLE4 FMO2 HTRA1 CTSD ACP6 SLC27A2 CYP4A11 FBP1 NONO SIRT3
SLCO1B3 KRT15 COX4I1 NRIP3 CAPRIN1 ERAP2 OXTR CDH1 SPRY2 GSTK1 EIF5A GALNT6 LCP2 CX3CR1 SLC2A3 STAC U2AF1 MAGEA3 GDPD5 CXCL8 CDC42SE1 SORL1 CDH3 DHFR DNTT
MPPED2 WEE1 CXCL1 ABHD2 TRIM44 ZNF160 ATP8B1 PLAUR COG7 JMJD6 GPM6B TKT IL2RG STK10 TCTA IKBKE NPIPB3 EIF3F MMP7 ALCAM DLK1 AUTS2 CEACAM1 PRKCA AOC1
TMEM176A ARHGAP26 HCLS1 MUC16 WIF1 MAGEA6 TPBG ADAM12 AQP3 EPCAM DNAJC10 CYP1A2 PADI2 RHOC ADGRE1 ZBTB10 TRMT2B PDIA6 BAMBI TPX2 CHD7 TACSTD2 MARCKS ACAA2 CHST11
CLDN3 PCSK1 LIPG CCN2 GNA13 PRR5L ENG MSN NMRK1 SRPX2 FAM222B ADAT1 MAP2K6 CEACAM5 AREG CD96 PHLDA1 ELF3 NR1D2
